AIRE KO MOUSE GSE2515 CREEDSID GENE 60 UP
Mus musculus (genes given as human orthologs), ChEA3 benchmark signatures

Content: genes that go up after a single transcription factor is knocked out, knocked down or overexpressed (GEO study)

Genes (266):
SNCB, PNPO, LCLAT1, PPP1R18, PFKFB1, AAK1, HSPG2, SPRYD3, NDUFB7, H4C3, PPP2R2D, FBXO36, PLEKHO2, COP1, NINJ1, SAMD4B, MYH9, HDGF, MVB12B, GNB4, DDX17, DCTN2, NPEPL1, RASSF5, SNRPC,
USB1, KANSL1, CRHR1, ZAP70, PPIG, PTMS, CCDC6, PIGS, PLEKHF1, CSPG5, PPT2, UBTD1, ACTR8, BIN3, IRF1, UBE2Z, CISH, COX8C, MACROH2A1, SF3A2, REXO2, HSCB, APLP2, KCTD11, ETS1,
CTDSP1, GRN, PABPN1, NCAPH2, MAGEB3, RPL13A, GPT, REEP5, CFC1, ARRDC1, TPTE, MAGT1, AGFG2, PLLP, NPY4R, MTM1, ITPK1, RFX5, LIMD2, TMCO6, AP1M1, RNF220, SLC25A42, SRRM3, TNFRSF4,
TIGD5, FNTB, SNRPA, CNTLN, PPL, SIX2, SLC2A5, NGDN, SLC6A17, ARSI, CRB3, LTF, COL6A2, IL36A, USP14, ARPC2, CES4A, NMUR2, NXPH3, SF3B4, TOMM34, FANCC, LRWD1, ACAT2, FADD,
CYSRT1, JAGN1, OGFOD2, CCDC134, EYA3, NIPBL, IGHG1, SPTBN2, CMIP, HMGB1, RPL14, UROS, GTPBP2, RPSA, YPEL3, CNOT9, KLF3, CCR6, HGS, ISL2, DYRK1B, KRT32, EIF2B2, PHOX2B, PTMA,
F2RL2, SNX17, NECAB2, GPANK1, COX5B, DTX3, TUBA1A, TLR5, SEPTIN3, ZMAT2, GALNT16, SSPOP, CPLX2, CPT1B, LATS2, LAPTM4A, GPR162, PFKM, UAP1L1, SCLT1, CNTD1, FGR, SCN4A, SPTB, IGKJ1,
TMEM258, SLC25A53, RPL38, TDG, TEX261, UBXN1, GIPC2, YIPF7, PRELID3A, KLHDC3, CEP20, LNX2, AGBL5, KRT81, PADI2, SETD3, TREML1, IL20, USP34, CTSD, MYPOP, TFF1, CAPNS1, SLC30A3, KBTBD4,
GTF2H3, SNRPN, TRIM43, SCGB3A2, PXMP4, TCAP, HCK, MAOA, FAU, SNAP47, ABHD16A, JUND, PRRT1, GALM, QDPR, BLMH, GFRA3, SELENOW, PLXND1, PSMA6, PHGDH, MYH14, PRSS44P, GSTM3, ABCG1,
JAK3, HPCAL1, ARHGDIA, MFRP, UCP2, RRS1, ABCB4, SLC34A2, RPIA, SNRNP27, HRH3, SBF2, ZW10, SLC27A4, EPS8L2, LAPTM5, DGKZ, SENP3, PTTG1, KCNH3, SFTPB, SLC52A3, GATA1, CHCHD2, SPRTN,
TNFRSF1A, SMARCD2, SORBS3, SLC8B1, LAMTOR1, KLHL26, EZR, CXCL17, DDX25, NRP2, ALPK3, C1GALT1, HNRNPC, VKORC1, PXMP2, SYPL2, VANGL1, HNRNPUL1, MARK2, OXT, SYN1, CCL4, LRFN1, PHLDB1, NONO,
RPUSD1, MATR3, LLGL1, DOLPP1, NT5DC3, DPM1, LYPLA2, OSBPL2, STAC2, PSMB2, PGLS, CDK12, HOXA11, CCN5, RGS14, RHOT1
